Gene list: SDC4
Species: Homo sapiens
Database: Harmonizome dataset LINCS L1000 CMAP CRISPR Knockout Consensus Signatures
Description: syndecan 4. The protein encoded by this gene is a transmembrane (type I) heparan sulfate proteoglycan that functions as a receptor in intracellular signaling. The encoded protein is found as a homodimer and is a member of the syndecan proteoglycan family. This gene is found on chromosome 20, while a pseudogene has been found on chromosome 22. [provided by RefSeq, Jul 2008] (NCBI Entrez Gene Database, 6385)
Link: https://ncbi.nlm.nih.gov/gene/6385
Set type: gene perturbation
Association: gene-gene associations by differential expression of gene A following perturbation of gene B
Measurement: gene expression by L1000 assay

Increased expression (249):
GAPDH, USP7, CXCL14, ESR1, SFTPA2, SFTPB, TPSAB1, CRIP2, NVL, LSM5, DEGS1, C4BPA, HMGN5, SFTPD, NTS, SERPINA1, EMP2, TNFAIP6, RAPSN, GBA3, HLA-DOB, MSLN, SCGB2A1, HBB, HMGB3,
TMSB15A, HMG20B, RAPGEF5, ATP5MC2, MCOLN1, CCL21, CIAO3, SLC26A2, ALCAM, SCGB2A2, UQCRH, SFTPC, ZBED1, GREM1, FASN, PRKCZ, SERPING1, CCL19, CDCA4, NDUFB8, CRLF1, CDC45, CNIH4, HSD17B6, NPY1R,
TM9SF3, MBOAT7, SQLE, ABCB4, QPCT, UGT2B15, CLC, PRG2, TM7SF2, SEC62, SDC2, CPA3, ZDHHC11, HOXB2, IGFBP2, SLC39A8, KIF14, CXCL9, WDTC1, GALNT6, F5, HIGD2A, PTPN3, SPC25, GRAMD1C,
GRB14, ALG5, RBM3, CA12, MPZL2, SORBS2, ARHGEF12, HMGB1, NRGN, CIT, BEX3, CYP4B1, LONP2, SLC47A1, NNMT, SLC35F2, HOXC10, ATP5ME, ZFHX3, CGA, ETS2, BRD2, DDR2, POLE2, DACH1,
VPS51, GTSE1, SNRPF, TM2D3, CR2, C6, CACNA2D2, CST1, APOC1, UQCRB, RNASE2, PRR7, PERP, ZNF580, PCCA, AQP3, SLC29A2, SLCO4A1, TFDP1, HOXC6, MAEA, GSTO1, TMEM14B, BRD8, SLC27A5,
CCN2, SDC1, PMCH, MAP7, TRMT112, NELL2, NCAPG, HSD11B1, ESD, MCF2L, CHMP2A, ELANE, CHMP6, PASK, OSBPL8, SLC25A6, SNX11, BANP, SUV39H1, KCNJ15, IL7R, PNKP, PSMC3, HMGA1, AQP9,
DNASE1L3, GANAB, ATP5MG, FADS1, RMI1, RAB1B, PRPF40A, HGSNAT, NUCKS1, IMPA2, SH3BGRL, PRRC2A, ADGRF5, TACC3, FZD10, CCNF, P4HTM, HELLS, TXNDC9, KIF5B, FZD6, REC8, PDXDC1, CHI3L1, CCL18,
CUTA, NDUFB1, GNB1, ECHDC3, ZSCAN16, MTCH2, EXPH5, APRT, CDC25C, TMEM158, IPO9, PCLO, KIFC1, FUT1, PBK, CNIH1, SNRPA, MANSC1, PAX5, CD9, SNRPG, SLC38A2, PECR, BARD1, GRIA2,
CPB2, MYH10, ADH1B, GCK, PPP1R14B, CDS1, BPHL, CXADR, NEMP1, PXMP2, RBM34, SLC6A8, PCDH9, TBC1D30, FBXO28, NSL1, GATA2, ISOC2, ARNT2, NPTX2, NME3, LMO3, SPAG5, SLC3A1, LRRFIP1,
FMO3, E2F8, PLK1, SEMA4C, DAXX, COX17, RPL26L1, CYP27B1, HNRNPA3, TRHDE, SLC35E2B, SDS, MSRB1, CD40, GLB1L2, SEC61B, VPREB3, WFDC2, TSPAN12, RFC3, CPM, DGKZ, TROAP, FABP6

Decreased expression (250):
KRT19, RHOBTB3, LCN2, ASS1, PROM1, AKR7A2, PTGER4, SERPINB2, CASP2, GJA1, CX3CR1, MXRA7, FOSL2, AZGP1, MYBPC1, CRYAB, ALDH1A3, IGLL1, FCGBP, DLK1, ITGAM, ITM2A, SFRP1, CXCL8, TNFSF10,
PHLDA2, SRPX, GALC, IL1RN, POLG2, NID2, DHRS2, PEG10, ZEB2, PLAGL1, IRF1, NIBAN1, ALOX5AP, IFI44L, EIF5A, OGT, ADAMTS5, PFKFB3, PLBD1, IFRD1, TRIB2, IFI6, GPRC5A, TTN, JMJD6,
MYOF, TOX, BIK, PTGIS, CXCL12, GATM, TRIP6, EFEMP1, SEMA3C, CLTB, HERC5, HLA-DQA1, LIMA1, NRCAM, ADCY7, SERPINB1, RELB, FXYD3, RNF125, AKR1B10, FEZ1, SSR3, TGFBR3, YWHAH, DNMT3A,
SLC4A4, PSMB9, SPATS2L, ADD3, CNTN1, TPM4, ZNF106, COLEC12, PMP22, COG7, MN1, TRH, SLN, SVIL, HEATR1, PADI2, FABP5, CKM, NBL1, PLK2, PLP1, SERPINE2, KYNU, CD83, GPR65,
MAFF, S100A2, COG5, MAN1C1, OPTN, SLC2A10, S100A9, TTC3, TSPAN8, PLAAT4, ETHE1, PRKCA, DUSP5, IRS2, S100A7, OLFML2A, ADA, GALNT12, SELL, SOX9, ISLR, DDX60, CSRP3, IRF8, DHRS3,
SIRT3, PPP1R3C, EGR2, LEPR, TP53I3, HACD1, IFI44, SAMD9, CYBB, TNFSF4, NAMPT, TLK2, TNNC1, CHST11, OLFM4, SERPINH1, PNMA2, TAX1BP3, HHEX, PDE4B, PEG3, DOK5, AK4, ZFPM2, IGFBP4,
PDZK1IP1, IFITM2, JUNB, IFITM1, SFRP4, APOBEC3G, MEIS2, ACTA2, P3H2, AKAP12, COL15A1, CCDC88A, AHR, OGN, MLPH, ATF3, CASP10, LAT2, FABP7, GALNT7, COL16A1, WLS, TFF1, MAF, SNCA,
VILL, EREG, AK1, C1S, CRABP2, JPT1, SGCE, OAT, CEACAM1, SPTBN1, MYL1, BTN3A1, SOBP, GLS, TTC39A, MSRB2, INAVA, FGF1, TUBB2A, DEPTOR, JAK1, LAMB1, PRSS3, PIEZO2, LGALS1,
CSGALNACT1, HK2, SNX10, C1GALT1, STAM, CH25H, SRPX2, MXRA5, IER5, FN1, IL18, QKI, BIN1, DCT, TM4SF1, CCND2, HSPA8, LGALS3BP, PTHLH, SULT1C2, ATP1A2, LXN, GSDMB, GADD45A, MGLL,
ANKMY2, H2BC5, VCL, EGR1, PARP12, LYST, ID3, RCBTB2, TPM3, PPARG, IL32, GCNT3, GNA13, RTN2, DACT1, RARRES1, USP32P2, PYCARD, LBH, LSP1, RNASE6, IFIT2, KLF4, JAM2, ACSF2
